Gene set: Genomic Landscape Mongolian Hepatocellular GSE144269 1
Species: Homo sapiens
Database: Enrichr library RNAseq Automatic GEO Signatures Human
Study: GSE144269
Set type: genes differentially expressed between conditions of a GEO RNA-seq study

Up-regulated or higher (250):
ACBD3, ACLY, AIDA, ANKRD27, ANLN, ANP32E, ANXA2, APLN, ARHGAP11A, ARHGEF39, ARPC5, ASF1B, ASPM, ATP6V1C1, ATP6V1F, AURKA, BOLA2B, BPGM, BROX, BUB1, BUB1B, CACYBP, CAMSAP2, CAP2, CBX3,
CCDC34, CCNA2, CCNB1, CCNB2, CCT3, CCT4, CCT5, CCT6A, CD34, CDC20, CDC25C, CDC27, CDC6, CDCA5, CDCA8, CDH13, CDK1, CDK4, CDKN2A, CDKN2B, CDKN2C, CDKN3, CENPA, CENPE, CENPF,
CFL1, CKAP2, CKAP2L, CLIC1, COL15A1, COL4A1, COMMD2, COPA, CTSA, DAP3, DCTN2, DEK, DEPDC1, DGKI, DHX9, DIAPH3, DSCC1, DSTYK, DTL, DUXAP9, E2F7, EBF2, ECT2, EIF2D, EIF3H,
ENAH, ENOPH1, ENSA, EPRS1, ESM1, ETV3, EXO1, FAM220A, FLVCR1, FNBP1L, GBA1, GMNN, GOLPH3L, GRPEL2, H1-2, H2AC12, H2AC13, H2AC16, H2AC17, H2AC19, H2AC4, H2AC6, H2AZ1, H2BC12, H2BC12L,
H2BC15, H2BC17, H2BC3, H3C10, H3C14, H3C15, H3C2, H4C1, H4C14, H4C9, HAT1, HEATR1, HELLS, HMGA1, HMGB2, HMGN4, HSP90AB1, HSPA4, ILF2, IMPDH2, IPO9, IQGAP3, ITGA6, JCAD, KIF11,
KIF14, KIF15, KIF20A, KIF2C, KIFC1, KLHL12, KPNA2, LAMC1, LRRC59, MCM3, MCM4, MCM6, MDK, MELK, MKI67, MPZL1, MRPL9, MZT1, NANP, NARS1, NCAPG, NCAPH, NCSTN, NDRG3, NEK7,
NEMP1, NEU1, NME2, NRAS, NSMCE2, NUF2, PABPC4L, PAK1IP1, PBK, PEA15, PFDN2, PIGC, PIGT, PIGU, PLVAP, PODXL, POGK, PRC1, PRKDC, PSMD4, PSME3, PTTG1, RAB10, RAB23, RABIF,
RACGAP1, RAD18, RAD21, RAD51AP1, RALBP1, RAN, RAP2A, RBM8A, RCC1, ROBO1, RPSA, RRAGD, RRM1, RRM2, SAE1, SCAMP3, SCNM1, SDE2, SESTD1, SGO2, SLBP, SLC39A1, SMC2, SNRPB, SNRPE,
SNX16, SNX27, SOCS5, SQLE, SSR2, STC2, STIL, STIP1, STMN1, STX6, SUCO, SUZ12, TAF2, TAOK1, TARBP1, THY1, TICRR, TKT, TMEM183A, TOMM34, TOP2A, TPM3, TSNAX, TTK, TUBA1B,
TUBA1C, TXNRD1, UBE2C, UBE2Q1, UBE2T, UBR5, UCK2, USP1, UXS1, VIRMA, VPS45, VPS50, VPS72, WASHC5, WDHD1, XPO5, XPR1, YWHAG, YWHAZ, ZBTB41, ZBTB9, ZCCHC17, ZNF322, ZWILCH, ZWINT

Down-regulated or lower (250):
AADAT AC004381.8 AC005077.14 AC005077.7 AC009963.3 ACACB ADAMTS13 ADAMTSL2 ADCY1 ADGRB3 ADGRG7 ADRA1A ADRA1B ADRA2B AGPAT2 AKR1D1 ALDH8A1 ALLC ALPL ANGPTL6 ANK3 APOF ARK2C ARMH1 ASL
ASPG ATG2A ATOH8 ATP13A4 ATRNL1 BCO2 BDH2 BMP10 BMP5 BMPER C14orf180 C1R C9 CA5A CCBE1 CD1D CD5L CDA CDH19 CDHR2 CETP CFAP46 CFP CFTR CHST4
CIDEB CLEC1B CLEC4G CLEC4M CNDP1 CNTN3 COL25A1 COL6A6 COLEC10 COLEC11 COX6B1P4 CPED1 CRHBP CROCC2 CTC-281F24.3 CXCL12 CXCL14 CXCL6 CYP1A2 CYP26A1 CYP2A6 CYP2A7 CYP2B6 CYP2C19 CYP39A1
CYP3A43 CYP4A22 CYP4F25P DACH1 DBH DCDC1 DENND2A DLGAP2 DNASE1L3 DPF3 DSCAM DSCAML1 DTX1 ECM1 EFNB3 EHD3 EPOR ESR1 EXOC3L4 FAM149A FAM163B FBP1 FCN2 FCN3 FOLH1B
FREM2 FXYD1 GADD45G GAPDHP48 GBA3 GDF2 GFOD1 GFOD2 GHR GLS2 GNA14 GNAO1 GPD1 GRAMD1C GXYLT1P3 HAMP HAND2 HAO2 HGF HGFAC HHIP HMGCLL1 HSD17B13 HTR2A ID1
IGFALS INS-IGF2 ITGA9 ITGAD ITLN1 KAZN KBTBD11 KCNH7 KCTD9P4 KDM8 KIF19 KRT17P4 LCAT LILRB5 LINC02881 LPAL2 LRCOL1 LRRC3 LTK LY6E MAN1C1 MARCO MCC MED28P8 MFSD2A
MPPED1 MRPS36P4 MSRA MUC6 MYL3 MYO10 MYOM2 N4BP2L1 NAT1 NAT2 NDEL1 NDRG2 NDST3 NGFR NPBWR1 NPM1P11 NPM1P24 NPY1R NRG3 NSUN6 NTF3 NXF3 OIT3 OR5AK2 PALM3
PAMR1 PCDH9 PDE2A PDZD4 PEMT PITPNM3 PLAC8 PLGLA PLGLB1 PPP1R3B PRSS51 PTH1R PTS PWWP3B RDH16 RDH5 RETREG1 RIPOR3 RND3 RP11-325P15.1 RP11-384C12.1 RP11-505K9.4 RP3-342P20.2 RP5-1132H15.3 RP5-837I24.1
RPH3AL RPL18AP14 RPS12P21 SAA2-SAA4 SAMD11 SARDH SCARA5 SFRP1 SFRP5 SIGLEC11 SLC19A3 SLC22A1 SLC25A25 SLC25A47 SLC39A5 SMPD3 SMUG1P1 SORL1 SPNS3 SPP2 SPSB4 ST13P20 ST6GAL2 STAB2 SYT9
SYTL5 TBXA2R TCF21 TCIM TECTA TENM1 TH THRSP TIMD4 TMEM132E TMEM26 TMEM82 TNN TPPP2 TRPV4 TSHR TSPAN9 TTC36 TTLL2 TUBE1 UROC1 VIPR1 WDR72 ZBED1P1 ZFP1
